Organism: Homo sapiens
Source: Harmonizome dataset LINCS L1000 CMAP Signatures of Differentially Expressed Genes for Small Molecules
Set type: small molecule perturbation
Association: gene-small molecule associations by differential expression of gene following small molecule perturbation
Measurement: gene expression by L1000 assay

Increased expression (26):
1060P11.3 AZU1 CD36 CFD CILP COMP CSTA DACT1 DNMT3A FGFR3 FLRT2 FST GJA1 GREM1 MPO NPIPB3 PPOX RARRES2 RGCC S100A8 S100A9 SFRP4 THY1 TNNT1 TNS3
TRIM22

Decreased expression (12):
- DKK1 (dickkopf Wnt signaling pathway inhibitor 1)
- ME1 (malic enzyme 1)
- MET (MET proto-oncogene, receptor tyrosine kinase)
- OLFM4 (olfactomedin 4)
- PLAC8 (placenta associated 8)
- PLK2 (polo like kinase 2)
- PRKCA (protein kinase C alpha)
- PROM1 (prominin 1)
- RARRES1 (retinoic acid receptor responder 1)
- SLC16A3 (solute carrier family 16 member 3)
- TFF1 (trefoil factor 1)
- TM4SF1 (transmembrane 4 L six family member 1)

Set: BRD-K72732164_-666_A375_6.0_h_10.0_um
